Silenced gene: NAA20
Species: Homo sapiens
Database: CM4AI KOLF21J CRISPRi Gene Perturbation Atlas, Harmonizome

Up-regulated genes (214):
P2RY8, SPHKAP, SLC8B1, NAMPT, HRH4, DDX43, DPH1, KRT15, PRKAR1A, SERPINE1, CFHR3, VWA3A, ZNF582, GYPE, TMIGD2, CDC42SE2, SERPINE3, C6, TRPV5, MRPL51, MC5R, EML4, HCN2, PCDHA13, SLC25A1,
DNAI7, DHRS13, OLAH, ASB4, PGLYRP2, CFAP97D2, SCNN1D, PDS5A, SLC35A1, C17orf78, PURA, TRPV3, H4C12, LCN2, ABCC9, CAPN10, DCAF16, TM4SF19, SLC22A16, NPIPB8, FANCD2, LRRN4, SH2D7, KLHL10, PIK3R4,
SCGB1A1, PROP1, TUBA8, KCNK18, MMP12, JAML, ATP6V0D2, SNIP1, PDE6C, AZIN2, LCNL1, ACKR4, DPPA3, GRXCR2, TSPAN7, RFPL3, MYLK2, SLC22A9, SLCO1C1, ATOH1, ECT2L, ADGRG1, APOH, CFP, CCDC170,
PRR22, ZPLD1, IL12A, ALK, YY2, CCDC196, ICAM2, CITED1, PLA2G15, GFY, C11orf87, TUBB4B, APOL6, ERVFRD-1, WDR31, GSG1, NDRG1, C2orf78, FOSB, SPMIP11, PLPP4, MROH2A, EMX2, GPBAR1, OR52N4,
NOTO, TMEM31, MS4A12, CYP2F1, LTB4R2, FLT3LG, UNCX, ENPP6, MIDN, CISH, TEKT1, CD38, HPSE2, C11orf52, BICRA, XKR7, CLRN1, SHOX, CETN3, CBX2, SYTL5, NRGN, ZNF700, UTS2, DUSP15,
SPON2, SIX3, TMEM235, PRR7, PRSS58, UNC5CL, OSGIN1, IDI2, CCDC27, FAM219A, PRSS33, FBXL13, CD28, MPIG6B, LTBP4, IGIP, SSBP1, ADPRH, NACA2, CMTM2, GFPT1, LDB1, VWA7, SPMIP10, AWAT1,
KIAA2013, ST8SIA2, CRYGN, PTPN22, TLX3, METTL26, ADAMTS15, KCNMA1, GDNF, KIF5B, CALCA, FCRLB, CARD16, CEACAM21, TRMT10C, KCNJ4, DUSP29, SLC22A11, TMOD2, KLK8, IQCF1, CHRNA6, TMPRSS9, C6orf47, CBFA2T3,
COL11A1, IL1R1, KCNH3, TSPAN32, OR5B12, TMIGD3, FAM161B, FAM156B, ERVV-2, TPPP3, TAS1R1, CYTH4, CNTNAP4, ST6GALNAC2, FAM209B, ZNHIT3, RIIAD1, PRSS41, CPHXL, RPL3L, FGF1, GOLGA1, HSPB2, AQP7, CAMK2B,
CHMP1A, TSR2, RCVRN, WFDC10A, SMIM5, IGFBP7, FMO2, CARD6, TBC1D21, HEY1, PSMA8, SLX1A, PCDHGB1, TMEM176B
